Gene set: Crispr-Based Screen Kat7 Driver GSE124197 2
Species: Homo sapiens
Database: Enrichr library RNAseq Automatic GEO Signatures Human
Study: GSE124197
Set type: genes differentially expressed between conditions of a GEO RNA-seq study

Up-regulated or higher (250):
AC012314.1, AC012314.2, AC012314.3, AC012314.4, AC012314.5, AC012314.6, ACTG2, ADM, AHRR, AP2S1, APOBEC3C, ARL2, ARL4C, ARMCX4, ASIC1, ATP5ME, ATP5MJ, BDKRB2, BDNF, BEX3, BIRC5, C11orf87, C14orf132, C19orf53, CACNA1A,
CACNG7, CBX1, CBX5, CCDC92, CCND1, CDC50A, CDCP1, CDK15, CDKN2A, CENPF, CIT, CITED2, COLEC12, COPS9, CPA4, CRHBP, DCHS1, DEK, DLX1, DLX2, DNER, DNMT1, DRP2, DUSP4, EEF1A1,
EID1, EPB41L3, EPHB2, ERH, EVL, F2RL2, FAM171A1, FAM20C, FAM229B, FAM43A, FBL, FGF2, FHL2, FJX1, FOSB, FOSL1, FRMD4A, FUS, FUT8, GALNT10, GALNT5, GAP43, GLIPR1, GLIPR2, GLIS1,
GMPS, GRK5, GSTM1, H2AZ1, HAPLN1, HMGB2, HNRNPA1, HNRNPD, HSBP1, IL1B, IRF2BPL, KCNMA1, KDM5C, KIAA1755, KIFC1, KITLG, LAMA4, LAMC1, LCN9, LDHB, LDOC1, LRIG1, LSM7, LXN, MCRIP1,
MEST, MMP1, MOK, MRPL51, MSX1, MYL6B, MYOF, NASP, NAV1, NDUFB3, NETO1, NETO2, NHS, NPM1, NPTX1, NPTXR, NQO1, NR2F2, NRP1, NUCLEOLIN, OST4, P3H2, PALM, PAMR1, PAPPA,
PAPSS1, PARD6G, PARVA, PBK, PCDHGB6, PCDHGB7, PCGF2, PCNA, PDCD5, PFDN5, PFKM, PHGDH, PIK3R3, PIM1, PLAU, PLD3, PLEKHG5, POTEF, PPP1R9B, PRRT2, PSMD10, PTMA, PTPN14, PTPRS, PTTG1,
RAB13, RBFOX2, RBPJ, RFTN1, RGS10, RIN2, RNF152, RNF182, RPL10A, RPL13A, RPL15, RPL17, RPL18, RPL18A, RPL21, RPL22, RPL23, RPL27, RPL28, RPL31, RPL34, RPL37A, RPL38, RPL41, RPLP1,
RPS11, RPS15A, RPS17, RPS18, RPS2, RPS20, RPS21, RPS23, RPS25, RPS27, RPS28P7, RPS29, RPS3, RPS3A, RPS4X, RPS6, RRM2, SACS, SAV1, SCD5, SCUBE3, SEC13, SEMA3A, SEMA7A, SET,
SFRP1, SHISA2, SHOX2, SHROOM2, SIX1, SLC6A15, SLC6A6, SLC6A9, SNED1, SNRPD2, SOCS5, SPATS2, SPHK1, SRGAP2, SRI, SSXP10, ST6GAL2, STC1, STMN1, STMN2, STMP1, STX1B, SUMO2, TCEAL4, TFAP2C,
TGFBI, THBD, TIMM17B, TIMP3, TIPARP, TMA7, TMEM158, TMSB10, TMSB4X, TNFRSF10D, TNFRSF19, TOMM7, TOP2A, TPM4, TRAM2, TRHDE, TRIM62, TRMT112, TRO, UBE2S, UBL5, UQCRH, WNT5A, ZIC2, ZMIZ1

Down-regulated or lower (250):
ABAT, ABCC2, ABCC3, ABHD2, ACAA2, ACOX1, ACP2, ACSL1, ACY1, ADAMTSL3, ADGRE5, ADGRG6, AFDN, AFF1, AGFG1, AK4, AKAP1, ALDH3A2, AMBP, ANKRD1, ANXA4, AOX1, AP1G2, APOB, APOC1,
ARHGEF10L, ARHGEF18, ASS1, ATP13A3, ATP1A1, B4GALT1, BAAT, BAMBI, BCL2L1, BICC1, BOK, BTG1, BTG2, C1R, C1S, C2, C3, C4A, C4B, CAT, CCDC50, CD24, CD2AP, CD68, CD9,
CDH1, CEBPD, CELSR1, CEMIP2, CERS2, CFI, CGN, CLDN1, CLSTN3, CLU, COMT, CPT2, CRYL1, CRYZ, CSF1, CXorf38, DAG1, DHCR24, DHCR7, DHRS7, DOK4, DSG2, DSP, EBP, ENTPD5,
EPB41, EPCAM, ERBB3, ERN1, FADS3, FAM107B, FASN, FCGRT, FGA, FGG, FLRT3, FNIP2, FTCD, GCLC, GFUS, GGCX, GPC6, GPR108, GPRC5C, GSR, GSTT1, H1-0, HLA-A, HSD17B11, HSD3B7,
HSPA1A, HSPB1, HYOU1, ICAM1, IDE, IFNAR2, IGFBP2, IL32, IQGAP2, ITIH4, KANK1, KIAA0930, KIF13B, KIF21A, KLF13, KRT18, KRT8, KYNU, LAMC2, LEPR, LGALS8, LIPA, LITAF, LPCAT1, LRRC8A,
LRRFIP1, LTBR, MAN2A1, MAPK13, MGAT4B, MGST1, MGST2, MIDN, MMP15, MPC2, MT1E, MT2A, MTHFR, MTSS2, MYO1B, MYO6, MYORG, MYRF, NAMPT, NEK6, NES, NEU1, NHERF1, NHERF2, NHSL3,
NPC1, NUPR1, OPLAH, ORM1, ORM2, ORMDL3, P2RX4, PC, PCSK6, PGAP6, PHLDB2, PKP4, PLXNB1, PLXNB2, POR, PPP1R13L, PPP1R3B, PROS1, PRXL2A, PSMD5, PTPN3, PTPRM, PYCARD, QPRT, RAB11FIP1,
RASEF, REEP6, RFFL, RHOB, RNF103, RPS6KA3, RTKN, SACK1G, SAT1, SCAP, SCARB1, SDC4, SELENOP, SEMA4G, SEPHS2, SERPINF1, SERPING1, SGPL1, SH3D19, SHC2, SLC25A13, SLC35C1, SLC37A4, SLC39A14, SLC43A1,
SLC43A3, SLC4A4, SLC67A1, SNTB1, SOD2, SORBS2, SORT1, SPATA20, SPATS2L, SPINT2, SPON2, SPSB1, SQOR, SSH3, ST6GAL1, STEAP1, STIM1, STK40, STOM, SYNGR2, SYNPO, SYVN1, TAB3, TCIRG1, TF,
THUMPD3, TJP2, TLE1, TMBIM1, TMBIM6, TMED5, TMEM123, TMEM132A, TMEM140, TMEM37, TNIK, TNIP1, TOR4A, TPST2, TRIM24, TST, TTC38, VNN1, WWC1, WWP1, XBP1, ZBTB7A, ZBTB7B, ZFP36L1, ZNF562
